Organism: Mus musculus
Source: Enrichr library RNAseq Automatic GEO Signatures Mouse
Set type: genes differentially expressed between conditions of a GEO RNA-seq study

Up-regulated or higher (250):
Ccdc88a, Krcc1, Iigp1, Arid3a, Ctsd, Ddt, Gzmb, Rarres1, Slc25a4, Tm4sf5, Ube2j1, A2m, P2ry12, Cxcl10, Bcl2a1b, Pla2g7, Spon1, Ppib, Nab1, Pla2g2d, Icam1, Ccnb1ip1, 1110032F04Rik, Il4i1, Uqcrb,
Gbp8, Ifng, AC125149.1, Rhoq, Igfbp2, Cacng6, Syngr2, Lat2, Ccl12, Ptpn6, Stat1, Timd4, Ctsh, Ptges3-ps, Gm10052, Cetn2, GM11518, Abracl, Tmed2b, Ccng1, Edf1, Lactb, RP23-145I16.3, Ptms, Sh2d1b1,
Dyrk4, Grb2, Hcls1, Gm28308, Avil, Arl3, Cstb, Adamdec1, Sumo1, Trgv2, Irf8, Armcx6, Kdm6a, Ifnlr1, Casp3, Cxcl9, Dram1, Htra1, Cxcl16, Cmpk1, Pdia3, Hif1a, Gm26992, Stx7, Trgc2,
Fam107b, Lrrc17, Arf6, Pgk1, Clec5a, Ifi30, Eif2s3x, Txn1, Apoe, Srpk3, Mrpl54, Ufsp2, Gpnmb, Slc1a3, Rcor2, Plek, Fabp7, Lyz2, Eea1, Psmb1, Gbp6, Atp5mk, B2m, Pbdc1, St13,
Pde4dip, Atg3, Fabp5, Ctsc, Gatm, Plau, Dzip3, Psmb9, Calr, Il21, Praf2, Herpud1, Atp6v1d, Rnf19b, Efhd2, Slc25a19, Egln3, Timd2, Bcl2a1a, Dynlt1b, AC133103.1, Krt17, Madcam1, AC132444.5, Grm3,
Chmp2a, Gm15387, Lgmn, Vmn2r96, Phax, Gm12715, Erp44, Arpc2, Cycs, C1qa, Ndufs5, Tuba1a, Hspa8, Serpina1b, Psmb8, Gngt2, Gm5828, BC064078, Pkm, Il1r2, Lacc1, C1qb, Fut8, Pik3ap1, Htra4,
Cox6c, Havcr1, Hmgn3, 9230112D13Rik, Trgc4, Bmerb1, Gbp2, Gstt2, Snrpb2, Ctsz, Sem1, Basp1, Slc7a7, Sumo2, Srgn, Clta, Nr1h3, Ubd, Spcs3, Il10, H2-T11-ps, Serpina1c, Samsn1, AC168977.1, Acp5,
Ackr2, Edem1, Cacna1s, Ptpn1, Glycam1, Oxct1, Gm8116, Tex14, Psma4, Sp140l2, Cd68, Smim24, Aatf, Nedd8, Gm13192, Csprs, Gdi2, Vat1l, Nampt, Mphosph10, Gm14150, GM10720, Sp140, Asb2, Batf,
Tgtp1, Rgs16, Sh3bgrl, Dnajc2, P2ry13, Cwc15, Capzb, Dpf1, Fbn2, Cd52, Prdx1, Gm45062, Sulf1, Ccl8, Flrt3, Dynlt1-ps1, Slamf1, Lamp1, Clec7a, Pdcd1, Vmp1, Eaf2, Cd63, Slpi, Pdia6,
Arhgdib, Rpl3-ps1, Gnaz, Pdcd5-ps, Lgals3bp, Psme1, Clic1, Tor3a, Socs3, Gm29284, Atp6v1g1, Cfb, Rgs10, Gm3375, Sp140l1, Apoc2, Pfdn5, Magoh, Ccl3, Ccl4, Mcpt2, Hook1, Tmem123, Ly6i, Srp54a

Down-regulated or lower (250):
2310022B05Rik, 2900026A02Rik, Abca8a, Abi3bp, AC109138.1, Adam11, Adamts20, Afp, Agtr1a, Als2cl, Antxr1, Apod, Apol7c, Arl4c, Art4, Atp1a2, Atp6-ps, Axin2, Bahcc1, C7, Cachd1, Cacna1g, Cacna1i, Camkk2, Carns1,
Cbx7, Ccl21a, Ccl22, Cd209a, Cd209d, Cd55b, Cd8a, Cd8b1, Cda, Cdc42bpa, Cirbp, Cish, Cnr1, Col19a1, Col4a4, Col5a1, Crip2, Crip3, Crisp3, Csmd1, Cspg4, Ctcfl, Cyp2d22, Cyp46a1, Daam2,
Dapl1, Dcdc2b, Ddx3y, Dedd2, Dennd2b, Dgkb, Dnah8, Dusp8, Dzip1, Ebf2, Eif2s3y, Entrep3, Epas1, Ephb1, Faah, Fcer2a, Fmod, Gab1, Gad1, Gdf10, Gli1, Gm11742, Gm12112, Gm12403, Gm12490,
Gm12895, Gm12896, Gm13542, Gm14388, Gm15267, Gm16867, Gm18665, Gm19065, Gm20605, Gm20696, Gm21451, Gm26712, Gm28635, Gm28924, Gm38356, Gm4017, Gm42878, Gm5590, Gm6195, Gm7180, Gm8221, Gpr20, Grb10, Greb1, Grem2,
Grin2a, Hspa12b, Igf2, Igfbp5, Ighv1-14, Ighv1-36, Ighv1-43, Ighv1-54, Ighv1-59, Ighv1-62, Ighv1-67, Ighv1-69, Ighv1-80, Ighv1-81, Ighv1-85, Ighv10-1, Ighv2-7, Ighv3-2, Ighv3-5, Ighv5-1, Ighv5-12, Ighv5-15, Ighv5-16, Ighv5-2, Ighv5-6,
Ighv8-11, Ighv8-5, Igkj1, Igkv1-110, Igkv1-88, Igkv14-100, Igkv3-10, Igkv3-4, Igkv3-7, Igkv4-57-1, Igkv4-58, Igkv4-80, Igkv6-14, Igkv8-21, Il18r1, Itga5, Itk, Jmy, Kcng1, Kcnk10, Kdm5d, Kif21b, Kit, Klhl29, Klk8,
Kmt2d, Lcn4, Lef1, Lgi3, Lmod1, Lrrc3b, Ltbp4, Lypd6b, Maml2, Map3k6, Mapk12, Mbd6, Mecom, Micall2, Morn3, Mpp2, Mst1, Mturn, Mybpc1, Myo16, Myo1d, Neurod4, Nfia, Niban3, Nkx3-2,
Nlgn2, Nlrc3, Nmnat2, Nphp3, Npy1r, Nr1d1, Nsg2, Pacs1, Paqr5, Pcnx3, Pcsk6, Pgap1, Ggt1, Phf1, Phf24, Phxr4, Plekhg3, Plin4, Podxl, Ppp1r3e, Pkd1, Rag1, Rasgef1c, Rec8, Rftn2,
Rgma, Rgs12, Rgs7bp, RP23-402O17.1, Rpgrip1, Rpl15-ps3, Ryr2, Scart1, Scart2, Scn3a, Selenbp1, Serpina4-ps1, Setd1b, Sfxn3, Sh3tc2, Sidt1, Slc12a7, Slc26a10, Slc6a19, Snai3, Sorbs1, Sp6, Spata31f3, St8sia1, Stard13,
Tcf7, Tdrp, Tead1, Thra, Tjp1, Tkfc, Tmem184a, Tnnt2, Tpcn1, Traj3, Traj37, Traj44, Trnp1, Trpc3, Tsga13, Txk, Uty, Vegfa, Wscd1, Wscd2, Zc3h6, Zcchc3, Zfhx2, Zfp532, Zfp579

Gene list: Che-1 Aatf-Induced Transcriptionally Myeloma GSE149031 1
Study: GSE149031
